# CPC009 HCC515 6H-BRD-K49094915-10.0

Organism: Homo sapiens
Source: Enrichr library LINCS L1000 Chem Pert
Set type: genes differentially expressed after treatment with a drug or compound
Resource: https://clue.io/

Up-regulated or higher (84):
- AASS (aminoadipate-semialdehyde synthase)
- ABCA4 (ATP binding cassette subfamily A member 4)
- ACTG1 (actin gamma 1)
- ACVR1 (activin A receptor type 1)
- ACVRL1 (activin A receptor like type 1)
- ADH1B (alcohol dehydrogenase 1B (class I), beta polypeptide)
- ADH5 (alcohol dehydrogenase 5 (class III), chi polypeptide)
- AKT1 (AKT serine/threonine kinase 1)
- AMZ2 (archaelysin family metallopeptidase 2)
- ANO10 (anoctamin 10)
- AP3D1 (adaptor related protein complex 3 subunit delta 1)
- APC (APC regulator of Wnt signaling pathway)
- APC2 (APC regulator of Wnt signaling pathway 2)
- APOC4 (apolipoprotein C4)
- ARHGAP19 (Rho GTPase activating protein 19)
- ARHGAP22 (Rho GTPase activating protein 22)
- ASGR2 (asialoglycoprotein receptor 2)
- ASPH (aspartate beta-hydroxylase)
- BBS4 (Bardet-Biedl syndrome 4)
- BIRC2 (baculoviral IAP repeat containing 2)
- BRAP (BRCA1 associated protein)
- BRCA2 (BRCA2 DNA repair associated)
- BTBD3 (BTB domain containing 3)
- BTD (biotinidase)
- C19orf53 (chromosome 19 open reading frame 53)
- CCDC144A (coiled-coil domain containing 144A)
- CCDC81 (coiled-coil domain containing 81)
- CD300A (CD300a molecule)
- CD3E (CD3 epsilon subunit of T-cell receptor complex)
- CDC25B (cell division cycle 25B)
- CDC5L (cell division cycle 5 like)
- CDKN2D (cyclin dependent kinase inhibitor 2D)
- CEP76 (centrosomal protein 76)
- CILP (cartilage intermediate layer protein)
- COLGALT2 (collagen beta(1-O)galactosyltransferase 2)
- CPD (carboxypeptidase D)
- CRYGA (crystallin gamma A)
- DCAF8 (DDB1 and CUL4 associated factor 8)
- EIF3M (eukaryotic translation initiation factor 3 subunit M)
- EPS8L1 (EPS8 signaling adaptor L1)
- ERAL1 (Era like 12S mitochondrial rRNA chaperone 1)
- FBXL12 (F-box and leucine rich repeat protein 12)
- FLJ42627 (uncharacterized LOC645644)
- FOXG1 (forkhead box G1)
- GADD45B (growth arrest and DNA damage inducible beta)
- GAP43 (growth associated protein 43)
- GAPDH (glyceraldehyde-3-phosphate dehydrogenase)
- GHR (growth hormone receptor)
- GREM1 (gremlin 1, DAN family BMP antagonist)
- GRN (granulin precursor)
- GTF2H3 (general transcription factor IIH subunit 3)
- GUCY1B1 (guanylate cyclase 1 soluble subunit beta 1)
- GUCY1B2 (guanylate cyclase 1 soluble subunit beta 2 (pseudogene))
- GYG2 (glycogenin 2)
- HLA-DRA (major histocompatibility complex, class II, DR alpha)
- IFNA2 (interferon alpha 2)
- ITPR1 (inositol 1,4,5-trisphosphate receptor type 1)
- KCNJ12 (potassium inwardly rectifying channel subfamily J member 12)
- KCNN2 (potassium calcium-activated channel subfamily N member 2)
- KLHL21 (kelch like family member 21)
- MPC2 (mitochondrial pyruvate carrier 2)
- NKAPD1 (NKAP domain containing 1)
- NOSIP (nitric oxide synthase interacting protein)
- NPRL3 (NPR3 like, GATOR1 complex subunit)
- PFKL (phosphofructokinase, liver type)
- PLCE1 (phospholipase C epsilon 1)
- PLS1 (plastin 1)
- PPARG (peroxisome proliferator activated receptor gamma)
- PTK2B (protein tyrosine kinase 2 beta)
- RAB11FIP2 (RAB11 family interacting protein 2)
- RC3H2 (ring finger and CCCH-type domains 2)
- RFX5 (regulatory factor X5)
- RHOV (ras homolog family member V)
- RPL23AP7 (ribosomal protein L23a pseudogene 7)
- SDHB (succinate dehydrogenase complex iron sulfur subunit B)
- SIRAL2 (SIR2 antiphage like 2)
- STIMATE (STIM activating enhancer)
- TANK (TRAF family member associated NFKB activator)
- TBXA2R (thromboxane A2 receptor)
- TLCD3A (TLC domain containing 3A)
- UGDH (UDP-glucose 6-dehydrogenase)
- USP14 (ubiquitin specific peptidase 14)
- UTP25 (UTP25 small subunit processome component)
- ZC3H7B (zinc finger CCCH-type containing 7B)

Down-regulated or lower (49):
NOS2, ARHGAP11A, KLHL26, ANXA2P2, HLA-DRA, OR10J1, CACNA1I, CCDC30, KRT5, KIAA0319L, COPS7B, NPM1, HUS1, ASPN, COPZ1, KCNN4, PRNP, COX7B, HUNK, COX7A2, NR4A3, BCAR3, COPS8, AKAP13, KAT8,
CDC14B, DTX2, CDC14A, MLX, FAM149B1, NPR1, CXCR5, INTS9, TBC1D1, AFF1, ARHGAP25, ECPAS, ITIH4, HAVCR1, NPAS2, TAX1BP1, ACD, ANXA2P1, ENPP1, ALDOA, CLEC1B, SULT1E1, ACSF2, ATP6V0A1
